trichostatin A-5308
Homo sapiens, Harmonizome dataset CMAP Signatures of Differentially Expressed Genes for Small Molecules

Set type: small molecule perturbation
Association: gene-small molecule associations by differential expression of gene following small molecule perturbation
Measurement: gene expression by microarray

Increased expression (99):
- AAMDC (adipogenesis associated Mth938 domain containing)
- ACSBG1 (acyl-CoA synthetase bubblegum family member 1)
- ADD3 (adducin 3)
- ADM (adrenomedullin)
- AHNAK2 (AHNAK nucleoprotein 2)
- AKAP12 (A-kinase anchoring protein 12)
- ALDOC (aldolase, fructose-bisphosphate C)
- ARL4C (ARF like GTPase 4C)
- ARMCX2 (armadillo repeat containing X-linked 2)
- BEX4 (brain expressed X-linked 4)
- BMERB1 (bMERB domain containing 1)
- CAVIN1 (caveolae associated protein 1)
- CCDC28A (coiled-coil domain containing 28A)
- CDKN2D (cyclin dependent kinase inhibitor 2D)
- CHAC1 (ChaC glutathione specific gamma-glutamylcyclotransferase 1)
- CHST12 (carbohydrate sulfotransferase 12)
- CLGN (calmegin)
- CORO1A (coronin 1A)
- CPM (carboxypeptidase M)
- CRISPLD2 (cysteine rich secretory protein LCCL domain containing 2)
- CSRP2 (cysteine and glycine rich protein 2)
- CXADR (CXADR cell adhesion molecule)
- CYLD (CYLD lysine 63 deubiquitinase)
- CYP46A1 (cytochrome P450 family 46 subfamily A member 1)
- DHRS2 (dehydrogenase/reductase 2)
- DLX2 (distal-less homeobox 2)
- DNAJC12 (DnaJ heat shock protein family (Hsp40) member C12)
- DNAJC6 (DnaJ heat shock protein family (Hsp40) member C6)
- DPYSL4 (dihydropyrimidinase like 4)
- DUSP10 (dual specificity phosphatase 10)
- DYRK3 (dual specificity tyrosine phosphorylation regulated kinase 3)
- EAF2 (ELL associated factor 2)
- EFNA3 (ephrin A3)
- EFNB3 (ephrin B3)
- ELOVL4 (ELOVL fatty acid elongase 4)
- EPAS1 (endothelial PAS domain protein 1)
- EPOR (erythropoietin receptor)
- FKBP1B (FKBP prolyl isomerase 1B)
- FYN (FYN proto-oncogene, Src family tyrosine kinase)
- GCHFR (GTP cyclohydrolase I feedback regulator)
- GEM (GTP binding protein overexpressed in skeletal muscle)
- GLDC (glycine decarboxylase)
- GLRX (glutaredoxin)
- GPRC5B (G protein-coupled receptor class C group 5 member B)
- GRK5 (G protein-coupled receptor kinase 5)
- GTF2B (general transcription factor IIB)
- HEY1 (hes related family bHLH transcription factor with YRPW motif 1)
- HSD17B11 (hydroxysteroid 17-beta dehydrogenase 11)
- HSPA2 (heat shock protein family A (Hsp70) member 2)
- KIAA0513 (KIAA0513)
- KIF5C (kinesin family member 5C)
- KIFAP3 (kinesin associated protein 3)
- LIMA1 (LIM domain and actin binding 1)
- LYST (lysosomal trafficking regulator)
- MAP1B (microtubule associated protein 1B)
- MAPRE2 (microtubule associated protein RP/EB family member 2)
- MARK4 (microtubule affinity regulating kinase 4)
- MAST3 (microtubule associated serine/threonine kinase 3)
- MICB (MHC class I polypeptide-related sequence B)
- MLF1 (myeloid leukemia factor 1)
- MMD (monocyte to macrophage differentiation associated)
- MPP2 (MAGUK p55 scaffold protein 2)
- MXI1 (MAX interactor 1, dimerization protein)
- NEAT1 (nuclear paraspeckle assembly transcript 1)
- NES (nestin)
- NPC1 (NPC intracellular cholesterol transporter 1)
- NXN (nucleoredoxin)
- PBXIP1 (PBX homeobox interacting protein 1)
- PDE4DIP (phosphodiesterase 4D interacting protein)
- PRPH (peripherin)
- RAB11FIP1 (RAB11 family interacting protein 1)
- RAI2 (retinoic acid induced 2)
- RGL1 (ral guanine nucleotide dissociation stimulator like 1)
- RGS2 (regulator of G protein signaling 2)
- RIMS3 (regulating synaptic membrane exocytosis 3)
- RIPK4 (receptor interacting serine/threonine kinase 4)
- RUNDC3B (RUN domain containing 3B)
- SAT1 (spermidine/spermine N1-acetyltransferase 1)
- SELENOP (selenoprotein P)
- SERPINB9 (serpin family B member 9)
- SERPINI1 (serpin family I member 1)
- SH3GL3 (SH3 domain containing GRB2 like 3, endophilin A3)
- SLC17A7 (solute carrier family 17 member 7)
- SLC26A2 (solute carrier family 26 member 2)
- ST3GAL5 (ST3 beta-galactoside alpha-2,3-sialyltransferase 5)
- STON1 (stonin 1)
- STX2 (syntaxin 2)
- STXBP1 (syntaxin binding protein 1)
- SYT11 (synaptotagmin 11)
- TRIM2 (tripartite motif containing 2)
- TUFT1 (tuftelin 1)
- TXNIP (thioredoxin interacting protein)
- ULBP2 (UL16 binding protein 2)
- WDR19 (WD repeat domain 19)
- WDR47 (WD repeat domain 47)
- WIPI1 (WD repeat domain, phosphoinositide interacting 1)
- ZDHHC11 (zDHHC palmitoyltransferase 11)
- ZNF10 (zinc finger protein 10)
- ZNF204P (zinc finger protein 204, pseudogene)

Decreased expression (99):
- ACKR3 (atypical chemokine receptor 3)
- ACTMAP (actin maturation protease)
- ADGRA3 (adhesion G protein-coupled receptor A3)
- ADNP (activity dependent neuroprotector homeobox)
- AMIGO2 (adhesion molecule with Ig like domain 2)
- AP5S1 (adaptor related protein complex 5 subunit sigma 1)
- BANP (BTG3 associated nuclear protein)
- BRINP3 (BMP/retinoic acid inducible neural specific 3)
- BRIX1 (biogenesis of ribosomes BRX1)
- CBFA2T3 (CBFA2/RUNX1 partner transcriptional co-repressor 3)
- CBR3 (carbonyl reductase 3)
- CCND1 (cyclin D1)
- CHMP7 (charged multivesicular body protein 7)
- COA7 (cytochrome c oxidase assembly factor 7)
- COIL (coilin)
- CTCF (CCCTC-binding factor)
- CTDSP1 (CTD small phosphatase 1)
- DCTN4 (dynactin subunit 4)
- DKK1 (dickkopf Wnt signaling pathway inhibitor 1)
- DNAJC7 (DnaJ heat shock protein family (Hsp40) member C7)
- EGR3 (early growth response 3)
- EOGT (EGF domain specific O-linked N-acetylglucosamine transferase)
- EXOSC10 (exosome component 10)
- FJX1 (four-jointed box kinase 1)
- FOXA1 (forkhead box A1)
- GABPB1 (GA binding protein transcription factor subunit beta 1)
- GATA3 (GATA binding protein 3)
- GRWD1 (glutamate rich WD repeat containing 1)
- INHBB (inhibin subunit beta B)
- IRS1 (insulin receptor substrate 1)
- IRX5 (iroquois homeobox 5)
- KAT5 (lysine acetyltransferase 5)
- KCTD15 (potassium channel tetramerization domain containing 15)
- KEAP1 (kelch like ECH associated protein 1)
- KLHL27 (kelch like family member 27)
- LMNB1 (lamin B1)
- LRFN4 (leucine rich repeat and fibronectin type III domain containing 4)
- LUC7L2 (LUC7 like 2, pre-mRNA splicing factor)
- LY6G5C (lymphocyte antigen 6 family member G5C)
- MACROH2A2 (macroH2A.2 histone)
- MCM9 (minichromosome maintenance 9 homologous recombination repair factor)
- MEPCE (methylphosphate capping enzyme)
- METTL1 (methyltransferase 1, tRNA methylguanosine)
- METTL8 (methyltransferase 8, tRNA N3-cytidine)
- MSL1 (MSL complex subunit 1)
- MYC (MYC proto-oncogene, bHLH transcription factor)
- MYD88 (MYD88 innate immune signal transduction adaptor)
- NFKB1 (nuclear factor kappa B subunit 1)
- NRIP1 (nuclear receptor interacting protein 1)
- NSMAF (neutral sphingomyelinase activation associated factor)
- P2RY6 (pyrimidinergic receptor P2Y6)
- PHLDA3 (pleckstrin homology like domain family A member 3)
- PLK1 (polo like kinase 1)
- POGK (pogo transposable element derived with KRAB domain)
- POLR3E (RNA polymerase III subunit E)
- PPP1R8 (protein phosphatase 1 regulatory subunit 8)
- RASGRP1 (RAS guanyl releasing protein 1)
- RBM23 (RNA binding motif protein 23)
- RPRD2 (regulation of nuclear pre-mRNA domain containing 2)
- RRS1 (regulator of ribosome synthesis 1)
- SCRN1 (secernin 1)
- SEMA4C (semaphorin 4C)
- SETD1B (SET domain containing 1B, histone lysine methyltransferase)
- SFMBT1 (Scm like with four mbt domains 1)
- SIDT1 (SID1 transmembrane family member 1)
- SLC6A14 (solute carrier family 6 member 14)
- SNHG20 (small nucleolar RNA host gene 20)
- SREK1 (splicing regulatory glutamic acid and lysine rich protein 1)
- SRSF4 (serine and arginine rich splicing factor 4)
- ST6GALNAC2 (ST6 N-acetylgalactosaminide alpha-2,6-sialyltransferase 2)
- STC2 (stanniocalcin 2)
- TCERG1 (transcription elongation regulator 1)
- TGFB3 (transforming growth factor beta 3)
- TMEM268 (transmembrane protein 268)
- TMEM39B (transmembrane protein 39B)
- TNS3 (tensin 3)
- TPTE (transmembrane phosphatase with tensin homology)
- TRIB3 (tribbles pseudokinase 3)
- TRIM16 (tripartite motif containing 16)
- TRIM8 (tripartite motif containing 8)
- TRPS1 (transcriptional repressor GATA binding 1)
- TSKU (tsukushi, small leucine rich proteoglycan)
- UBTF (upstream binding transcription factor)
- UBXN8 (UBX domain protein 8)
- UCK2 (uridine-cytidine kinase 2)
- URB2 (URB2 ribosome biogenesis homolog)
- VPS54 (VPS54 subunit of GARP complex)
- WDR43 (WD repeat domain 43)
- WDR74 (WD repeat domain 74)
- XBP1 (X-box binding protein 1)
- XRCC1 (X-ray repair cross complementing 1)
- YJU2 (YJU2 splicing factor homolog)
- ZHX2 (zinc fingers and homeoboxes 2)
- ZIC1 (Zic family zinc finger 1)
- ZMIZ1 (zinc finger MIZ-type containing 1)
- ZNF282 (zinc finger protein 282)
- ZNF562 (zinc finger protein 562)
- ZNF692 (zinc finger protein 692)
- ZZZ3 (zinc finger ZZ-type containing 3)
